Organism: Homo sapiens
Source: Enrichr library LINCS L1000 Chem Pert
Set type: genes differentially expressed after treatment with a drug or compound
Resource: https://clue.io/

Up-regulated or higher (10):
CDKN2D, PLS1, CRYGB, NR0B1, NR0B2, COPZ2, AKT1, CDKN2A, CDC45, CCDC144A

Down-regulated or lower (4):
- ATP9A (ATPase phospholipid transporting 9A)
- HLA-DRA (major histocompatibility complex, class II, DR alpha)
- KLK3 (kallikrein related peptidase 3)
- POLD4 (DNA polymerase delta 4, accessory subunit)

Gene list: CPC019 VCAP 24H-BRD-K23931216-10.0
